Organism: Homo sapiens
Source: Enrichr library LINCS L1000 CRISPR KO Consensus Sigs
Set type: genes differentially expressed after knockdown, knockout, mutation or overexpression of the named gene
Resource: https://maayanlab.cloud/sigcom-lincs/#/Download

Up-regulated or higher (244):
ISYNA1, SERPINF1, MZB1, DLC1, AKR1C3, FCGR2B, COL16A1, MAP2K6, C1D, ADGRF5, CTSK, VEGFA, RGS16, AKR7A2, TOX3, HMGN3, RUFY3, TMEM70, GIMAP6, CHAC1, CDS1, LY75, GALC, ARNT2, CCNC,
PLEKHF2, PRKAR2B, TMEM106B, LRP8, PDGFC, MMP9, PLAC8, KDR, SNAI2, STC1, SMS, INHBB, PCGF3, PTTG1, HK2, ACP5, CD40, FZD6, SULF1, PCLAF, BDKRB1, LPCAT4, SEMA3C, TCEAL9, GNE,
HPGD, DOCK9, MMP1, PTGS2, CCNG2, CEACAM6, CNTNAP2, PER3, SKP2, HLA-DMB, IPO13, MRPS30, MDFIC, SLC16A5, HERPUD1, CITED2, NPEPL1, TRIB2, CAPZA2, PDGFD, NID2, ADRA2C, TARDBP, NPY1R, PEG3,
SEL1L, PHACTR2, STEAP1, BTK, HOXC6, SCGN, CD44, SPINK1, CDH1, DCK, CD36, JCHAIN, GNG11, CEBPA, CAV2, PLXNC1, PARM1, VEGFC, ACAT1, LXN, UFL1, RTN3, S100A6, CD200, CCL19,
CEP170, PTP4A1, SVEP1, PDGFRA, SLC26A2, CDH11, LSM5, FGL2, CD55, CHIC2, NTS, CAV1, CCN2, COL6A3, MAT2A, ACYP1, KRT19, ZWINT, GAS6, P3H2, ADIPOQ, PAX5, SKAP2, SLC38A2, TOB1,
PFDN4, PBX1, TENM3, ADRA2A, CD38, SCD, HMGB2, MINPP1, CLEC2B, SPRY2, CXCL13, G0S2, CCDC69, NNMT, PHLDB1, MSANTD2, TFF3, IDO1, CXCL9, FRZB, SCGB1D2, RPA3, ALG5, TFRC, SPINT2,
CLEC10A, RANBP1, CD48, RNASE6, ADD3, TPSB2, PLVAP, RNF19B, CD27, LAMA5, DUSP5, CDC20, CXCL12, CNN3, GUCA2A, IL7R, RARRES1, PLK1, PEG10, XK, BTBD3, MXRA8, PAN2, RXYLT1, PDZRN3,
POU2AF1, PLA2G4A, ID1, FAP, HSPB1, FAM111A, CR2, HIRA, COMP, PLCXD1, STK10, CTNND1, TNFRSF17, GOLGA8A, TBC1D9, GRP, EFNB2, GABRE, PLAT, TPSAB1, OLFM4, PLN, RAP2A, CCN1, TPBG,
KRT23, LGALS2, TIMP3, CTSH, SLAMF7, PTGER3, CCL21, GATM, EPS8, XYLT1, HHEX, RAPGEF5, CPB1, LHFPL6, AREG, PBRM1, TMEM158, MMP11, CPA3, SFRP1, CKS1B, TSPAN13, PRSS3, FST, TMT1A,
MMP12, GJA1, PDE8A, NUSAP1, AMIGO2, CD79A, CLIC2, GREM1, CDC42EP3, ADGRL4, PLS3, FLT1, PDIA4, MCFD2, FBLN1, LEF1, RNPS1, HLA-DOB, ADIRF

Down-regulated or lower (244):
ABCA1, ABCG2, ADGRB3, ADO, AGT, AK4, ALDH6A1, ALOX5AP, AMDHD2, ANO3, ANOS1, APOA2, AQP3, AQP4, ARG1, ARHGDIB, ARL6IP5, ARPP19, ATXN1, B4GALT5, BAALC, BCHE, BMP2, BPHL, BPIFA1,
BRINP3, C9, CALML5, CAP2, CBS, CCDC6, CCL20, CCND1, CD9, CDO1, COL9A3, COPA, COPS7A, CPS1, CRYAB, CXCL8, CYTH1, DMD, DNAJC6, DRAM1, DSP, DTNA, ECM1, ECPAS, EDF1,
EEF1A2, EEF1D, EFNA1, EIF1AY, ENO2, ETFB, ETNPPL, F5, FABP7, FAXDC2, FBXO11, FGF1, FGFR3, FHL1, FNBP1, FOSL2, FOXC1, FPGS, FRS2, FTH1, GABARAPL1, GABRB1, GAL, GAP43, GFAP,
GGCX, GINS3, GLDC, GLUL, GNA13, GNAS, GOLM1, GPM6A, GPM6B, GPR88, GPX3, GRIA2, HACD1, HAL, HERC6, HLA-B, HOMER1, HOPX, HPD, HSP90AA1, HSPA1A, IFI16, IFI27, IFI44L, IFI6,
IFIT1, IFITM3, IGFBP2, IL13RA2, IL17RB, IL32, IRF7, IRF9, ISG15, KBTBD11, KDM5D, KIF1B, KLF6, KLF9, KLK11, KRT13, L1CAM, LBP, LGALS3BP, LOXL1, LPL, LPP, LRP1B, LRP4, LRRFIP1,
MAN1C1, MAOB, MBL2, MCL1, MGLL, MLC1, MLF2, MSX1, MT1M, MT1X, MT3, MTTP, MVP, MX1, MYBPC1, MYLK, NES, NFATC3, NKX3-1, NLGN1, NOP2, NQO2, OASL, OPTN, ORM1,
PAH, PAQR6, PCSK1, PDE3B, PDZK1, PIPOX, PLCB1, PLEKHB1, PLIN3, PLP1, PMP2, PNMA2, PPP2R2B, PRDX1, PRSS21, PRUNE2, PSAP, PTHLH, PTPRZ1, PXDN, RBM34, RBPJ, RETREG1, RFC2, RFTN1,
RFWD3, RPL14, RPS4Y1, S100A11, SCG2, SCGB1A1, SCRG1, SERPINA3, SERPINB6, SERPINC1, SETBP1, SLA, SLC2A5, SLC4A4, SLC67A1, SLITRK3, SLN, SOAT1, SOBP, SORBS3, SPOCK2, SPRED2, STAT3, STATH, STIMATE,
SV2C, SYNM, SYT11, TACSTD2, TAGLN2, TAPBP, TARBP1, TCAF1, TCN1, TDO2, TEAD4, TF, TIMM22, TIMP4, TLR4, TMCC1, TMEFF1, TMEM100, TMOD1, TNFRSF1A, TNFSF10, TNIK, TPM3, TRIM14, TRIM9,
TTF1, TUBB2A, TUBB2B, UFC1, USP36, USP47, USP9Y, VAT1, VNN1, VSIG4, WASHC4, WNK1, XPO7, YBX3, ZHX2, ZIC1, ZNF281, ZNF365, ZYX

Gene list: ARHGAP9
